Organism: Homo sapiens
Source: Harmonizome dataset Tahoe Therapeutics Tahoe 100M Perturbation Atlas
Set type: drug perturbation
Association: gene-drug perturbation associations by differential expression of gene following drug perturbation
Measurement: gene expression by RNA-seq

Increased expression (100):
- ITPKC (inositol-trisphosphate 3-kinase C)
- TXNRD1 (thioredoxin reductase 1)
- PTMA (prothymosin alpha)
- PLAUR (plasminogen activator, urokinase receptor)
- NAMPT (nicotinamide phosphoribosyltransferase)
- B2M (beta-2-microglobulin)
- FTH1 (ferritin heavy chain 1)
- NECTIN2 (nectin cell adhesion molecule 2)
- HSPD1 (heat shock protein family D (Hsp60) member 1)
- RAD21 (RAD21 cohesin complex component)
- LOC102724023 (glutamine amidotransferase class 1 domain containing 3B)
- TNFRSF10B (TNF receptor superfamily member 10b)
- FTL (ferritin light chain)
- TOP2A (DNA topoisomerase II alpha)
- HSP90AB1 (heat shock protein 90 alpha family class B member 1)
- HMGB2 (high mobility group box 2)
- RPLP1 (ribosomal protein lateral stalk subunit P1)
- ARL6IP1 (ARL6 interacting reticulophagy regulator 1)
- S100A6 (S100 calcium binding protein A6)
- DSCAM (DS cell adhesion molecule)
- GCLC (glutamate-cysteine ligase catalytic subunit)
- RPS6 (ribosomal protein S6)
- MKI67 (marker of proliferation Ki-67)
- RTN4 (reticulon 4)
- NPM1 (nucleophosmin 1)
- ELF3 (E74 like ETS transcription factor 3)
- ST14 (ST14 transmembrane serine protease matriptase)
- EIF2S2 (eukaryotic translation initiation factor 2 subunit beta)
- DNM2 (dynamin 2)
- RPL23 (ribosomal protein L23)
- SET (SET nuclear proto-oncogene)
- TMC5 (transmembrane channel like 5)
- CSDE1 (cold shock domain containing E1)
- TAX1BP1 (Tax1 binding protein 1)
- PRRC2C (proline rich coiled-coil 2C)
- EZR (ezrin)
- YWHAZ (tyrosine 3-monooxygenase/tryptophan 5-monooxygenase activation protein zeta)
- GOLGA4 (golgin A4)
- UBE2D3 (ubiquitin conjugating enzyme E2 D3)
- ZNF292 (zinc finger protein 292)
- TAF15 (TATA-box binding protein associated factor 15)
- TPT1 (tumor protein, translationally-controlled 1)
- RPS19 (ribosomal protein S19)
- HSP90AA1 (heat shock protein 90 alpha family class A member 1)
- SINHCAF (SIN3-HDAC complex associated factor)
- PTPN12 (protein tyrosine phosphatase non-receptor type 12)
- KIF5B (kinesin family member 5B)
- ARID4B (AT-rich interaction domain 4B)
- RPLP0 (ribosomal protein lateral stalk subunit P0)
- KPNB1 (karyopherin subunit beta 1)
- ANKRD12 (ankyrin repeat domain 12)
- PTGES3 (prostaglandin E synthase 3)
- EPCAM (epithelial cell adhesion molecule)
- PABPC1 (poly(A) binding protein cytoplasmic 1)
- HNRNPU (heterogeneous nuclear ribonucleoprotein U)
- FNBP4 (formin binding protein 4)
- NIPBL (NIPBL cohesin loading factor)
- NUCKS1 (nuclear casein kinase and cyclin dependent kinase substrate 1)
- TMEM45B (transmembrane protein 45B)
- RHPN2 (rhophilin Rho GTPase binding protein 2)
- CSNK1A1 (casein kinase 1 alpha 1)
- RAB6A (RAB6A, member RAS oncogene family)
- GFPT1 (glutamine--fructose-6-phosphate transaminase 1)
- PPP1R15A (protein phosphatase 1 regulatory subunit 15A)
- TMEM87A (transmembrane protein 87A)
- SMURF1 (SMAD specific E3 ubiquitin protein ligase 1)
- TNIP1 (TNFAIP3 interacting protein 1)
- ZC3HAV1 (zinc finger CCCH-type containing, antiviral 1)
- RPS8 (ribosomal protein S8)
- DSTN (destrin, actin depolymerizing factor)
- SCAF11 (SR-related CTD associated factor 11)
- KMT2E (lysine methyltransferase 2E (inactive))
- NPEPPS (aminopeptidase puromycin sensitive)
- PDIA3 (protein disulfide isomerase family A member 3)
- NSMCE2 (NSE2 SUMO ligase component of SMC5/6 complex)
- SLC25A5 (solute carrier family 25 member 5)
- JMJD1C (jumonji domain containing 1C)
- CHD1 (chromodomain helicase DNA binding protein 1)
- SUZ12 (SUZ12 polycomb repressive complex 2 subunit)
- CBX3 (chromobox 3)
- NUP58 (nucleoporin 58)
- MATR3 (matrin 3)
- ARL5B (ARF like GTPase 5B)
- YPEL2 (yippee like 2)
- CENPF (centromere protein F)
- XPO1 (exportin 1)
- GCC2 (GRIP and coiled-coil domain containing 2)
- EIF3A (eukaryotic translation initiation factor 3 subunit A)
- EEF2 (eukaryotic translation elongation factor 2)
- CREBRF (CREB3 regulatory factor)
- ANP32B (acidic nuclear phosphoprotein 32 family member B)
- YTHDC1 (YTH N6-methyladenosine RNA binding protein C1)
- LGR4 (leucine rich repeat containing G protein-coupled receptor 4)
- ASPM (assembly factor for spindle microtubules)
- LSM14A (LSM14A mRNA processing body assembly factor)
- STK24 (serine/threonine kinase 24)
- HMGN2 (high mobility group nucleosomal binding domain 2)
- B4GALT5 (beta-1,4-galactosyltransferase 5)
- RBM25 (RNA binding motif protein 25)
- TPM3 (tropomyosin 3)

Decreased expression (100):
- CYP3A5 (cytochrome P450 family 3 subfamily A member 5)
- SMAD3 (SMAD family member 3)
- INTS6 (integrator complex subunit 6)
- EXT1 (exostosin glycosyltransferase 1)
- ZSWIM6 (zinc finger SWIM-type containing 6)
- AHNAK (AHNAK nucleoprotein)
- MYH14 (myosin heavy chain 14)
- GMDS (GDP-mannose 4,6-dehydratase)
- NDRG1 (N-myc downstream regulated 1)
- LAMA4 (laminin subunit alpha 4)
- CD55 (CD55 molecule (Cromer blood group))
- KRT20 (keratin 20)
- ADARB1 (adenosine deaminase RNA specific B1)
- SLC45A4 (solute carrier family 45 member 4)
- SNTB1 (syntrophin beta 1)
- LMO7 (LIM domain 7)
- FNDC3B (fibronectin type III domain containing 3B)
- TNFRSF21 (TNF receptor superfamily member 21)
- POF1B (POF1B actin binding protein)
- CTBP2 (C-terminal binding protein 2)
- PRR5L (proline rich 5 like)
- HSPA5 (heat shock protein family A (Hsp70) member 5)
- TMEM65 (transmembrane protein 65)
- HSP90B1 (heat shock protein 90 beta family member 1)
- ABTB2 (ankyrin repeat and BTB domain containing 2)
- SLC2A1 (solute carrier family 2 member 1)
- AGAP1 (ArfGAP with GTPase domain, ankyrin repeat and PH domain 1)
- TJP1 (tight junction protein 1)
- CAPN8 (calpain 8)
- ATXN1 (ataxin 1)
- KRT8 (keratin 8)
- CTNNA1 (catenin alpha 1)
- SLC38A2 (solute carrier family 38 member 2)
- AGR2 (anterior gradient 2, protein disulphide isomerase family member)
- ERN1 (endoplasmic reticulum to nucleus signaling 1)
- SAMD12 (sterile alpha motif domain containing 12)
- NAALADL2 (N-acetylated alpha-linked acidic dipeptidase like 2)
- TRAPPC9 (trafficking protein particle complex subunit 9)
- TRPS1 (transcriptional repressor GATA binding 1)
- ERRFI1 (ERBB receptor feedback inhibitor 1)
- GCNT3 (glucosaminyl (N-acetyl) transferase 3, mucin type)
- SLC7A11 (solute carrier family 7 member 11)
- PTPRK (protein tyrosine phosphatase receptor type K)
- DDX5 (DEAD-box helicase 5)
- PDLIM5 (PDZ and LIM domain 5)
- PITPNC1 (phosphatidylinositol transfer protein cytoplasmic 1)
- DNAJC3 (DnaJ heat shock protein family (Hsp40) member C3)
- HIVEP2 (HIVEP zinc finger 2)
- HIVEP1 (HIVEP zinc finger 1)
- MCL1 (MCL1 apoptosis regulator, BCL2 family member)
- FOXO3 (forkhead box O3)
- SERTAD2 (SERTA domain containing 2)
- PRKCA (protein kinase C alpha)
- PPARD (peroxisome proliferator activated receptor delta)
- EFNA5 (ephrin A5)
- PDE4D (phosphodiesterase 4D)
- SLC7A1 (solute carrier family 7 member 1)
- KLF5 (KLF transcription factor 5)
- FOSB (FosB proto-oncogene, AP-1 transcription factor subunit)
- MMP7 (matrix metallopeptidase 7)
- LPP (LIM domain containing preferred translocation partner in lipoma)
- SDCBP (syndecan binding protein)
- GAREM1 (GRB2 associated regulator of MAPK1 subtype 1)
- PLEKHA6 (pleckstrin homology domain containing A6)
- ASNS (asparagine synthetase (glutamine-hydrolyzing))
- HERPUD1 (homocysteine inducible ER protein with ubiquitin like domain 1)
- ACTN4 (actinin alpha 4)
- EPB41L5 (erythrocyte membrane protein band 4.1 like 5)
- FLNB (filamin B)
- GSN (gelsolin)
- LOC112694756 (uncharaterized LOC112694756)
- PDIA4 (protein disulfide isomerase family A member 4)
- SGMS2 (sphingomyelin synthase 2)
- PGK1 (phosphoglycerate kinase 1)
- MAML3 (mastermind like transcriptional coactivator 3)
- PRELID2 (PRELI domain containing 2)
- ASPH (aspartate beta-hydroxylase)
- UTRN (utrophin)
- ATP1B1 (ATPase Na+/K+ transporting subunit beta 1)
- TRIB1 (tribbles pseudokinase 1)
- CCNYL1 (cyclin Y like 1)
- FRY (FRY microtubule binding protein)
- WNT2B (Wnt family member 2B)
- ATP2A2 (ATPase sarcoplasmic/endoplasmic reticulum Ca2+ transporting 2)
- ARHGEF28 (Rho guanine nucleotide exchange factor 28)
- VCL (vinculin)
- LARP1B (La ribonucleoprotein 1B)
- PLOD2 (procollagen-lysine,2-oxoglutarate 5-dioxygenase 2)
- FAT1 (FAT atypical cadherin 1)
- SPTAN1 (spectrin alpha, non-erythrocytic 1)
- CBL (Cbl proto-oncogene)
- NTN4 (netrin 4)
- EGR1 (early growth response 1)
- DIAPH2 (diaphanous related formin 2)
- CATSPERB (catsper channel auxiliary subunit beta)
- HNRNPA2B1 (heterogeneous nuclear ribonucleoprotein A2/B1)
- RASEF (RAS and EF-hand domain containing)
- EMP1 (epithelial membrane protein 1)
- USP53 (ubiquitin specific peptidase 53)
- IMMP2L (inner mitochondrial membrane peptidase subunit 2)

Set: Canagliflozin (hemihydrate)_HT-29
Canagliflozin (hemihydrate) perturbation in HT-29 cell line (Tahoe Therapeutics)
